Silenced gene: TRIL
Species: Homo sapiens
Database: CM4AI KOLF21J CRISPRi Gene Perturbation Atlas, Harmonizome

Up-regulated genes (268):
ABCA9, ABHD15, ABI3, ACADL, ADAT3, ADGRF3, ADRA2A, ADRB1, AKAP14, AKR7A3, ALOX5AP, ALPK2, ANO3, ANXA1, ARL5A, ART1, ASB15, ATP10B, ATP5F1A, AVPR1A, BEST1, BHMT, BLNK, BTBD16, C10orf67,
C13orf46, C1orf146, C2CD4A, C2orf80, C8orf89, C9, CA5A, CCDC121, CCDC159, CCDC198, CCR8, CD34, CD69, CDC42EP2, CDCP2, CDSN, CEP63, CFAP184, CFAP61, CHAD, CHMP6, CHRNA10, CIST1, CITED1, CLDN11,
CLEC9A, CNR2, CNTN3, COL22A1, COMMD7, COPZ2, CPEB1, CPLX4, CRHR1, CSAG3, CST4, CTAG2, CYP2J2, CYP3A4, CYP4B1, CYS1, DBH, DIPK2A, DMP1, DPH1, DRC5, DUSP9, EDN3, EFCAB3, EGR2,
EIF5A2, EMCN, EPO, ERICH3, ERICH6, ERVW-1, ETV2, ETV3L, EXOSC7, FBXO47, FHL3, FHL5, FIBIN, FMR1NB, FYB1, GABARAP, GCHFR, GFAP, GHRHR, GOLGA6B, GPBAR1, GPR62, GRAP, GSC2, GSDMA,
H1-8, HAMP, HAP1, HAVCR1, HCRT, HMX1, HOATZ, HSD17B13, HSPA4L, IL11, IL18, IL1A, ILF3, INHA, IRF5, ISM2, ITGA2, KIF12, KLF1, KLK6, LAMTOR3, LEUTX, LHX2, LOC124906892, LOX,
LPA, LRRC25, LRRTM1, LURAP1L, LY6L, LY6S, MC5R, MID2, MINAR2, MOS, MROH5, MS4A15, MS4A4E, MTMR3, MUCL3, MYBPC1, MYO16, MYOT, NEUROD1, NFXL1, NGB, NKX6-2, NOTUM, NR1I2, NR4A2,
NSG2, NUP205, NYAP2, OGA, OGG1, OLFM1, OPA1, OR13C2, OR52E6, OR56A3, OR5V1, OR6J1, PARP10, PCDHB13, PCDHGA4, PCDHGA7, PDSS1, PLA1A, PLA2G4E, PLAAT4, PLEKHG6, PLEKHG7, POTEI, PRELID3B, PRR22,
PRR27, PTGER3, PTGIR, PTPN20, PXT1, RAB21, RAB36, RASGRP2, REELD1, RFX4, RHOXF2, RIMBP2, RNF19A, ROPN1, RPS16, RTL9, SCRN3, SECTM1, SERPINB8, SERPINE1, SEZ6, SH2D6, SHISA7, SIX3, SLC25A15,
SLC28A3, SLC2A2, SLC46A2, SLC7A4, SLC9C2, SLCO1A2, SLCO2B1, SMIM45, SMPX, SNX31, SPATA31G1, SPINK13, SPINK9, SPMIP11, SPMIP2, SPX, SRCAP, SRPK1, SRSF7, ST18, STAR, STING1, STRC, STRN4, SULT1B1,
SUSD2, SYT13, TAS2R5, TEKT1, TENT5C, TEX26, TGFB3, TLL1, TMCO2, TMEM176A, TMEM217, TNFSF4, TRANK1, TREH, TRPV6, TSPAN32, TTC39B, TTYH2, TWIST1, UBE2S, UBXN8, UFSP1, UGT2A1, UNC93A, UPK3A,
USP17L2, UVRAG, VCX3B, VEGFC, VEGFD, VWA3B, WDR97, XCL1, XCL2, XKRX, XPNPEP2, YIPF6, YIPF7, ZBTB37, ZEB1, ZHX1, ZMYND10, ZNF16
